Set: L-citrulline
Species: Homo sapiens
Database: Enrichr library LINCS L1000 Chem Pert Consensus Sigs
Set type: genes differentially expressed after treatment with a drug or compound
Resource: https://maayanlab.cloud/sigcom-lincs/#/Download

Up-regulated or higher (248):
TSPAN13, RPS4Y1, CXCL9, DLC1, PFN1, WTAP, ATG101, FBP1, ITGB1BP1, EEF1A2, AKR7A3, LY6E, PTGIS, BCAM, CDC20, RAE1, SLC3A1, TNFRSF21, RAN, CNPY3, CCDC85B, DSE, MLPH, GCH1, ZNF544,
GSTM3, SSBP2, C1QBP, FKBP4, EZH2, NPR3, TTLL12, PXDN, EXT1, LAP3, CD1E, RBP4, PAX6, APMAP, VASP, DEPTOR, MMP2, ZBTB18, NGDN, MRPL9, NNMT, MRPS30, ZFP36L1, NFATC3, KCNE4,
GPD1L, AZGP1, CITED2, TIMM22, AMIGO2, UAP1, SERPINE2, MEST, PDE2A, ANXA10, CISH, PSMB6, ZNF586, DPT, BBOX1, HMGN3, PDGFC, POLD2, ANXA3, RBX1, MRPL13, TNNT1, SLC27A2, PFAS, GPX3,
PSRC1, POLR2I, IFRD2, FUT1, ACAA2, TYMS, CCL19, SUPT16H, CEACAM8, AXL, LRP2, POLE2, HOXC10, ADSL, PDE4A, C1QA, DLGAP5, MTRR, ARG2, IMPA2, UCP2, TENT4A, SRM, ALPL, TGFB1,
TIMM9, STUB1, ENG, SAMSN1, KCTD12, CTSZ, PLCXD1, ORC1, DEFA4, FASTKD3, PPP1R3C, PTGER4, COLEC11, LDOC1, SMAD7, ST6GALNAC5, CDR2L, CA12, PXMP2, ASL, G0S2, CLC, SFRP1, SNRPB, NMU,
GPR18, UBE2C, LRIG1, CHST2, HDDC2, DNAJA3, NPTX2, CCL2, SDC2, APEX1, DDAH1, RPA3, KLF11, PEG10, ARNT2, FCER1A, BTBD3, ERH, SLC4A2, SLFN12, TRAPPC4, DPYSL2, NOL11, RTN2, LSM5,
RANBP1, PAPSS2, FOSL1, CKS1B, PSMA2, PLK2, DPYD, MTCL1, SIKE1, KCNS3, JADE1, CDC7, SLC38A1, ENPP2, KRT7, PPP1R1A, GALNT3, EIF1AY, VCAM1, PLAAT3, SLCO4A1, MRGBP, IARS2, CCL8, FKBP1B,
SUPV3L1, CPVL, MCUB, WASF1, CASP3, AURKB, CDC6, MXRA7, NXN, DDX3Y, PRSS1, MRPS12, IL10RA, MB, JMJD6, KCNK3, RFC2, EMC9, SMG7, CPB1, MEA1, COPS3, EMC6, CRIP1, AKR7A2,
CCT5, UBP1, LTF, MRPL12, PROM1, NUAK1, CLGN, CXCL14, CD40, CXCL12, ZKSCAN7, CSK, PTS, ARHGAP29, GPR88, TUBA4A, NECTIN3, EPHA3, SIX2, CTSW, GALNT14, TIMP1, MS4A3, GABRE, YTHDF1,
CCNB2, TFF2, CLEC10A, MGAT2, KDM5D, TXNDC9, SORT1, ARMCX2, SCAND1, MAP7, PCLO, CCNE1, AUTS2, BID, PRDX2, PKP4, PON3, FOXG1, LSM6, RAP1GAP2, NFATC4, SLC29A1, ATP2A3

Down-regulated or lower (246):
A2M, ABCG2, ABHD6, ACTA2, ADH1B, AHNAK, ALAD, ALDH1A1, ALDH5A1, AMACR, APOD, APOLD1, AREG, ARHGEF40, ATF3, B2M, BAMBI, BASP1, BHLHE41, BPHL, BTG1, C1R, C1S, C3, CAMK2N1,
CAPN3, CARMIL1, CAST, CCNA1, CD74, CD9, CD99, CDH1, CDKN1A, CEBPB, CES1, CFI, CHI3L2, CIAO3, CLCN3, CLDN8, CLDND1, COL4A5, COL5A2, COL6A3, COMT, COX15, CRYBG1, CTNNA1, CTSH,
CTSK, CXADR, CXCL2, CXCL8, CYFIP1, CYP1A1, CYP4B1, DAPK1, DAXX, DDIT4, DGLUCY, DKK3, DMD, DMXL1, DPEP1, DRC9, ECPAS, EEIG1, EGFL6, EGR1, EGR3, ELF3, EMP1, EPHB2, ERAP2,
F8, FAM171A1, FBLN1, FCGBP, FERMT1, FGG, FHOD3, FKBP11, FN1, FNBP1, FOSB, FXYD3, GABARAPL2, GDF15, GM2A, GPX2, GREB1, GRN, HEPH, HEXB, HLA-B, HLA-DRA, HLA-F, HOPX, HSD17B4,
IDH1, IFI16, IFI27, IGFBP5, IGFBP6, IL2RG, IL6R, IRS2, ISG20, ISLR, ITGA6, ITM2C, JAG1, KDM3A, KLF6, KRT5, LAMA3, LAMB2, LAMP3, LCN2, LEF1, LGALS3, LGALS9, LGR5, LIMS1,
LPXN, LRP4, LTA4H, LTBP1, LYN, MAFF, MAN2B2, MAPK13, MATN2, MCCC1, MCL1, MDK, MERTK, MME, MMP1, MMP12, MMP7, MSX1, MTUS1, MXI1, MXRA5, MYLK, MYRIP, NAMPT, NCK1,
NDRG2, NEDD9, NPIPA1, NRN1, OAS1, OAS3, OGA, OSR2, PABPC3, PALMD, PAMR1, PAN2, PCCA, PDZK1IP1, PI3, PIR, PKP2, PLAT, PLCB1, PLEKHB1, PLPPR4, PLXNA1, POSTN, PSIP1, PSMD4,
PTCH1, RAB11FIP1, RADX, RALB, RALGDS, RARRES1, RGCC, RGS20, ROBO1, RSRP1, RUBCNL, S100A10, S100A7, S100A8, S100A9, SAT1, SCD, SEC62, SELL, SEMA5A, SERINC5, SERPINA1, SERPINA3, SIK1, SLC26A2,
SLC2A3, SMARCA2, SNCA, SORBS1, SPARC, SPARCL1, SPATS2L, SPINK1, SPINK5, SPON2, SPP1, SPRR3, SQSTM1, STEAP1, SULT1A1, SYBU, TAOK3, TAPBP, TARBP1, TBC1D9B, TBX3, TCEAL9, TCF7, TDRD7, TMBIM6,
TMEM255A, TNFAIP3, TNFSF10, TP63, TRAF3IP2, TRIM29, TSC22D3, TSPAN7, TSPAN8, TUBB, TUBB2A, TXN, TYRP1, UCHL1, VPS13C, VSNL1, WIF1, YBX3, YPEL5, ZFAND5, ZFP36L2
